Organism: Homo sapiens
Source: Enrichr library LINCS L1000 Chem Pert Consensus Sigs
Set type: genes differentially expressed after treatment with a drug or compound
Resource: https://maayanlab.cloud/sigcom-lincs/#/Download

Up-regulated or higher (245):
ABAT, ACAT2, ACE2, ACOT7, ADGRF5, ADGRG6, ADGRL2, ADO, ALOX5, ANXA3, ARHGAP5, ARL6IP1, ARPC5L, ATF1, ATP8B1, BCAS2, BST2, C1D, C5AR1, C7, CA2, CALML5, CAPRIN2, CBX3, CCL2,
CCNE2, CD36, CDC20, CDC45, CDC7, CDKN3, CEACAM5, CILP, CKS1B, CKS2, CLEC7A, COBLL1, COG7, COL10A1, COL11A1, COL3A1, COX7B, CRABP1, CSF3R, CXCL14, CYP2J2, DCK, DENND1B, DHRS2, DKK1,
DKK3, DLC1, DLK1, DNAJA3, DNM1L, DONSON, DPYSL3, DTL, EAF2, EDNRA, EEF1E1, EGR2, EIF4E, ENPEP, EOGT, EPYC, ERGIC2, EZR, FABP4, FABP5, FAR2, FBXW12, FBXW7, FEN1, FRZB,
GALNT6, GAP43, GATM, GCH1, GINS1, GINS2, GLS, GNE, GPX7, GSTT1, HAT1, HAUS2, HIGD1A, HMGCS1, HOPX, HS3ST1, HSD17B7, HSPA14, ICAM3, IDI1, IFI27, IFI44, IFI6, IFIT1, IL13RA2,
IL17RB, IMPA2, INHBA, ISG15, JPT1, KCNE4, LAMP5, LAMTOR3, LGALS4, LMO2, LPL, LSM5, LYPD1, LYZ, MAP3K7CL, MB, MBOAT7, MCM2, MCM4, MCM5, MCM6, MCUB, MED28, MELK, MGP,
MICAL2, MMP9, MOXD1, MRPS35, MSMB, MSMO1, MSR1, MT3, MX1, MYBPC1, MYCBP, NCAPD3, NDUFAB1, NDUFB6, NEK7, NPIPB3, OAS1, OLR1, OSBPL8, OTULINL, PAK1IP1, PAM16, PAPSS2, PATJ, PCLAF,
PCNA, PCP4, PDLIM5, PDPK1, PDZD2, PELI1, PGK1, PHTF2, PIP5K1B, PKP2, PLBD1, PLEKHF2, PLN, PLXNA2, PNP, POLE2, POLE3, POLR3K, POSTN, PPIF, PPP1R13B, PPP1R3C, PRKAR2B, PRPF4, PRPS2,
PRR11, PRSS8, PSMA6, PTGIS, PTPRC, PTPRE, PTS, PUDP, PXMP2, QKI, RAD51AP1, RAPGEF5, RBM47, RET, RFC3, RGS4, RHOBTB3, RNF128, RNF38, RNF6, RNPS1, RP2, RRM2, RSAD2, RUFY3,
S100P, SAMSN1, SCAF4, SCML1, SIRT3, SKAP2, SLBP, SNRPD1, SNRPE, SNRPG, SPINK1, SPRY2, SPRY4, STK10, TAGLN, TAOK1, TCF21, TFDP1, TFRC, THBD, THBS1, THBS2, TIMM17A, TIMM17B, TIMM8B,
TIMM9, TIMP1, TIMP3, TMED5, TMEM158, TMEM50B, TMPO, TREM1, TRIM14, TSPYL5, TUBB6, TXNDC9, TYMS, USP1, USP6NL, ZBTB20, ZFPM2, ZNF160, ZNF721, ZWINT

Down-regulated or lower (247):
ABCC2, ABHD4, ACP6, ACSL1, ADA, ADD3, ADGRE5, ADM, AGAP1, AIM2, AKR1B1, AKR1B10, AKR1C1, AKR1C2, AKR1C3, ALDH1A1, ALDH3A1, ANXA1, ARID5B, ARMCX6, ATP6V0E2, BASP1, BIK, BTG1, BTN2A2,
C3, CA12, CAMK2N1, CAPN2, CAV1, CCL20, CCNG1, CD27, CD3D, CD8A, CD9, CD96, CDKN1A, CES1, CHP1, CHST1, CLDN10, CLIP4, CLU, COG5, CPS1, CREG1, CSGALNACT1, CST7, CTSB,
CTSL, CTSZ, CXCL1, CXCL5, CXCL8, CYBA, CYP24A1, DAB2, DCBLD2, DEPTOR, DHRS3, DHRS7, DHRS9, EHBP1, EIF3F, ELOVL5, ENPP2, EPHX1, ERBB4, ETHE1, FAM107A, FKBP11, FTH1, FUCA1, FXR1,
GABARAPL1, GALNT7, GAS1, GAS6, GCLM, GLA, GNAI1, GPX3, GRIA2, GSR, GZMA, GZMB, GZMH, GZMK, HEBP1, HEXA, HLA-DMB, HLA-DQB1, HMG20B, HMGCL, HOXC6, IDO1, IER3, IFNG, IGFBP1,
IL2RB, INA, INSL4, IPO13, IRS2, ITGA6, ITK, ITM2A, KIF1B, KLRK1, KRT14, KRT15, KRT17, KRT5, KRT6A, KRT6B, KRT81, KYNU, LCN2, LDOC1, LEFTY1, LETMD1, LGMN, LGR5, LRIG1,
MAFB, MAL, MAMLD1, MAN1C1, MAP2K6, MAP7, MBTPS1, MCCC2, MED1, MET, MKNK1, MLLT11, MLPH, MMP7, MSX1, MXI1, MYO5C, MYOF, MZB1, NCOR2, NDRG1, NELL2, NIPSNAP1, NKG7, NOP53,
NOTCH3, NRCAM, NTS, NVL, OXA1L, P2RX4, P4HTM, PALLD, PARP8, PDK4, PDZK1IP1, PERP, PFN2, PGD, PI3, PIGB, PINK1, PIP, PITPNC1, PKIG, PLPP1, PLPP3, PLTP, PMEPA1, POPDC3,
PRAF2, PRF1, PRKACB, PRKCH, PRKCQ, PSMB8, PTDSS1, QDPR, RABAC1, RARRES1, RCN1, REG1A, RHOB, RHOF, RRS1, RTN3, S100A2, S100A7, SARAF, SAT1, SCGB2A1, SCGB2A2, SEMA3C, SERINC3, SERINC5,
SERPINB9, SERPINE2, SFN, SH2D2A, SLAMF7, SLC2A3, SLC39A6, SLC7A11, SLPI, SMAD2, SNAP25, SND1, SPATA20, SPON1, SPRR1B, SPRR2B, SQSTM1, SRC, SSX1, ST6GALNAC2, STAT4, STC1, STEAP1, TACSTD2, TCN1,
TCTN2, TFF1, TFPI2, TGFBR2, TGM2, TM4SF20, TNFAIP2, TPSAB1, TPSB2, TRAP1, TRIM16, TRIM29, TRIP6, TSC22D1, TSPAN31, TSPAN7, UCHL1, UGDH, VNN1, WFDC2, WWOX, ZBTB38

Set: Ischemin
